Genes Changed In Cerebellar Nuclei Of ATXN3-dupKI HOM Mice GSE117605
Homo sapiens, Enrichr library HDSigDB Human 2021

Study: GSE117605
Set type: gene signatures collected for Huntington's disease research
Resource: https://www.hdinhd.org/

Genes (12):
ACY3, AGT, CA2, IFI27, IFI27L1, IFI27L2, IL33, KLK6, POLR2A, PTPRB, SGK1, SOX8
